BRD-K57271749
Homo sapiens, Harmonizome dataset LINCS L1000 CMAP Chemical Perturbation Consensus Signatures

Set type: small molecule perturbation
Association: gene-small molecule associations by differential expression of gene following small molecule perturbation
Measurement: gene expression by L1000 assay

Increased expression (230):
TCEAL4, MIS18BP1, HSF2, CD38, ZNF124, GAPVD1, BMI1, DCUN1D2, EIF4G3, MRAP, CSNK2A2, AOX1, LHFPL6, NFAT5, PTEN, TMEM183A, MAN1A1, MYCL, GSK3B, HCLS1, DNAJC16, TBX2, MYLK, NINJ2, LDHC,
AAMDC, MMP1, RSAD2, TRIM13, TMCC2, CDH3, FBXO42, CD84, TEAD1, ST6GALNAC2, PCMT1, PSG7, LRRC40, HERC6, PAQR3, SBNO1, STAC, OTUD3, MTERF1, BCL7B, NPRL2, GYS1, CDC40, DNAJB14, HDAC6,
PARN, PLA2G15, METTL2B, HERC3, LUZP1, KLHL24, GYG1, MAN2B2, ARMC8, BUD31, KIF3A, TARDBP, USP8, HMCES, USP20, SP4, SMG1, SGK1, CHST12, PIBF1, GIMAP4, RUNDC3B, RBBP5, DNAJC6, RFK,
HEXIM1, NUP133, ASMTL, C21orf91, SIM1, PLEKHO2, WIPI1, YOD1, SETD3, NME5, MYCBP2, DACT1, STIL, RUNX1, GATA3, DYNLL1, CPSF4, CCDC7, CUL2, STMN2, NFIL3, ADAMTS1, DDHD2, DCN, MAPK9,
DLGAP5, CXCL6, CCDC81, GTF2B, KCNA5, RND3, MRPL44, TRAPPC12, KCNJ14, KLHL29, ISL1, DNAJC3, SYNJ1, PCK2, SLC44A4, CRISPLD2, SLC9A6, BAMBI, BPGM, ARID4A, GRK3, ABCB6, RAE1, PTGER4, PITRM1,
NR2C1, GALNT1, SLC35D1, QTMAN, TTC13, MACO1, UFL1, NRIP1, MXRA7, UVRAG, IL21, SAT1, NCOA3, S100PBP, STX8, FKBP1B, SYCP1, STOM, ABCC4, KCNS3, PIK3CG, RGS9, TTK, CDK6, DIPK1A,
SPTA1, YIPF1, XYLT1, GP1BA, YPEL5, LIFR, PHTF1, CCP110, CORO2B, GPD1L, TSPAN5, NUCB2, FBXL4, MKRN2, SOCS2, TMF1, OXCT1, AREG, SPATA2, TOPBP1, SURF1, SNCA, POLR1D, PPP3CC, INTS6,
FZD4, EFNB2, PPP1R7, FOS, SPACA9, SRPX2, CD19, COIL, SNX6, ZCWPW1, CHUK, BAG4, TNFAIP6, PTGDS, HSD17B10, GMPR, CCL21, RHOB, AREL1, SSR3, VPREB1, PTPN1, SLC25A4, NSD3, RAP2A,
BORA, TMEM9B, CSTF2, AKIRIN1, JCAD, TMOD1, DPF2, GTF2E2, RTF2, BNIP3, GIMAP6, NNMT, OTULINL, FOSB, PTGDR, AGTPBP1, ERG, ENTPD7, LUM, CLINT1, CCDC186, AGO3, COL4A3, NISCH, TRAF6,
PRKAB2, TBPL1, PLEKHF1, SLC25A14, KLF12

Decreased expression (317):
SLC29A1, THRB, PGRMC2, PDC, SMO, MLH1, WNT10B, BRME1, MPDZ, GPR132, CCDC134, APOL5, PFKFB4, HHLA1, DTX3, PLXNB3, ADAM8, TAGLN2, MCPH1, ALOX12B, OR7A10, TRAF4, CTDSPL, TUSC3, OGDH,
DGKQ, LAD1, GABRA5, ADCY6, ARVCF, DOT1L, MLLT11, CLK2, HOOK2, HNF1A, KRT36, ARSA, GRID2, RORC, IQSEC2, ADAMTSL4, PCDHA9, SMG9, CORO7, RHOT2, ACSM3, C1QL1, CRHR2, MKS1, ARRB2,
EFS, GRIA1, IL17RC, IPO8, LRP1B, HSF4, SLC39A1, GPLD1, HTR1D, TJAP1, GPR162, GAL3ST1, ARFRP1, CLCN7, CRYBB1, PCDHGB5, COL4A5, LOXL3, COL9A3, LPAR4, MYO1E, YIF1B, PTPRZ1, SHC1, TRMU,
ABCG1, SBNO2, KRT33A, LIG3, CAMK4, LINC03124, EPHB3, APBB3, NR3C1, TELO2, SORCS3, DOCK1, TCF12, SSTR1, CABP5, FLNB, RPL39, CHRNA6, ACADS, B4GALNT1, NAGLU, ATP8B3, STX2, CRYBA4, TNFAIP2,
FGF22, GABBR1, PLEKHA6, EWSR1, CSAD, KRTAP5-8, PRRC2C, MYRF, RPS6KA6, ACOT11, DLK2, SYNGR3, ANKFY1, CACNA1E, C2orf72, SLC35F6, CDK20, OCM2, BMP1, PLEKHH3, LRRTM4, VAV2, FBXL6, MLN, BPHL,
GGA2, OGFR, BAIAP2, MBTPS2, HDAC9, RUSF1, KIF24, OR3A3, ANKH, ST8SIA5, SLC30A3, TCIRG1, DPF1, RNH1, ATP13A1, ZNF219, MST1R, TFAP4, U2AF2, CASZ1, MICALL1, LPAR2, HIPK2, B3GALT1, MTG1,
ARSF, TACR1, EFNB1, PEX26, CBLIF, CALML3, CA9, OPLAH, AMHR2, RTN4, TLCD3A, DHX9, INVS, HMX1, LGI2, MRM1, USP10, KDM4B, PLEC, NAGPA, SCAMP4, TXNRD2, CX3CL1, SLC19A3, NINJ1,
B4GAT1, ADAM11, AKAP8, KIR3DL1, FRMD1, XIC, SEMA4G, MTMR11, CNMD, GPRC5C, KRT85, ABHD4, LHCGR, SLC25A1, RTL8A, TM4SF4, FFAR2, SMR3B, EHMT1, OR10H2, SGK2, STX4, ARHGEF26, IPO9, SULT1E1,
ATP4B, MIA, FOXB1, CSGALNACT1, MARK2, TRIM17, CHKB, TCOF1, CALML5, CLSTN2, ZBTB14, CST5, EDN2, KRT83, HAUS4, FASTK, SCNN1B, SLC6A7, DSG1, TRMT2A, MED15, GLYR1, CACNA1F, PLD2, ADM2,
METTL25B, SLC49A3, B4GALT2, CD8B, HSD3B1, ADCY1, GJC2, NAGK, DNASE2B, ZNF343, BRD7P3, DNASE1L2, VRTN, CLN3, NUP62CL, CD5, CLDN14, SH2B1, UFC1, A4GNT, PIK3C2B, C3orf36, SALL2, NGF, HLCS,
LCT, TRAF2, FGF2, HBE1, LAMA3, PIK3R2, MPDU1, PVT1, RXFP3, KRT81, GPRC5B, N4BP2L1, LINC01260, PLEKHS1, NRSN2, NFIC, GLOD4, MTHFS, ARID5B, GPATCH4, GBE1, EVL, LMF2, AAAS, IGFALS,
SECTM1, FAM86C1P, ITGA10, PHKB, FAM222B, PLK3, PTPN13, OPRD1, GRAMD1B, PGAP1, KRT32, GRB10, ZNF281, OR1G1, KCNE1, RTEL1, KCNE2, CDH8, GPR15, NBEAL2, DAGLA, EPHB1, ADCY7, AP1B1, TIMM22,
H2BC9, CLDN18, NPAP1, MUTYH, PRDM13, KCNJ10, FUS, ZXDB, MLNR, PPCS, PAX6, NAP1L2, NETO2, ACACB, PSMB8, IFNGR2, TMEM134
